# LJP006 MCF10A 3H-JW-7-24-1-0.37

Organism: Homo sapiens
Source: Enrichr library LINCS L1000 Chem Pert
Set type: genes differentially expressed after treatment with a drug or compound
Resource: https://clue.io/

Up-regulated or higher (36):
- BASP1 (brain abundant membrane attached signal protein 1)
- BTG1 (BTG anti-proliferation factor 1)
- CHL1 (cell adhesion molecule L1 like)
- CSGALNACT1 (chondroitin sulfate N-acetylgalactosaminyltransferase 1)
- DDX3Y (DEAD-box helicase 3 Y-linked)
- EIF1AY (eukaryotic translation initiation factor 1A Y-linked)
- EPHB2 (EPH receptor B2)
- GNG11 (G protein subunit gamma 11)
- IDO1 (indoleamine 2,3-dioxygenase 1)
- IGF1R (insulin like growth factor 1 receptor)
- IGFBP5 (insulin like growth factor binding protein 5)
- KDM5D (lysine demethylase 5D)
- LTBP1 (latent transforming growth factor beta binding protein 1)
- MAP2K5 (mitogen-activated protein kinase kinase 5)
- MET (MET proto-oncogene, receptor tyrosine kinase)
- NEBL (nebulette)
- NT5E (5'-nucleotidase ecto)
- PDGFD (platelet derived growth factor D)
- PLA2G2A (phospholipase A2 group IIA)
- PLAU (plasminogen activator, urokinase)
- PTPRC (protein tyrosine phosphatase receptor type C)
- RARRES1 (retinoic acid receptor responder 1)
- RHOBTB3 (Rho related BTB domain containing 3)
- RPL39L (ribosomal protein L39 like)
- RPS4Y1 (ribosomal protein S4 Y-linked 1)
- S100A9 (S100 calcium binding protein A9)
- SATB2 (SATB homeobox 2)
- SLC38A1 (solute carrier family 38 member 1)
- SLC7A11 (solute carrier family 7 member 11)
- SOD2 (superoxide dismutase 2)
- ST6GAL1 (ST6 beta-galactoside alpha-2,6-sialyltransferase 1)
- TGFBI (transforming growth factor beta induced)
- TNFSF4 (TNF superfamily member 4)
- UCHL1 (ubiquitin C-terminal hydrolase L1)
- VSNL1 (visinin like 1)
- ZFP36L2 (ZFP36 like 2 zinc finger CCCH-type)

Down-regulated or lower (33):
ANO1, BST2, CYP4B1, EIF1AX, FASTKD5, FCN3, GRB14, HPGD, IFI6, IFIT1, KDM6A, KMO, LGALS3BP, LONP2, MAGEA12, MARCO, NREP, PLIN2, PRDX2, PRNP, QPCT, SCGB2A1, SCML1, SFTPB, SLC47A1,
SMC1A, SRSF6, TBX2, TMEM45A, TNNC1, TUBB6, UBA1, XIST
